Organism: Homo sapiens
Source: Enrichr library L1000 Kinase and GPCR Perturbations
Set type: genes differentially expressed after knockdown, knockout, mutation or overexpression of the named gene
Resource: https://clue.io/

Up-regulated or higher (300):
PLK4, NCAPG, PBRM1, CPS1, XPNPEP3, SEMA3G, PHYHIP, TUSC2, ARSD, DNAJA2, AOPEP, DHX34, STOML2, MAPK4, KLHL21, ZNF8, RTCA, PCSK6, WNT11, COQ9, ZNF419, PLSCR3, GNAT3, CXXC4, CBR4,
VNN3P, CLUL1, HABP4, FBXL14, GAD2, NDUFA8, ITGB7, CDC14A, UBQLN3, CEACAM4, SPIN1, LOC145678, GMNN, SCN11A, POLR2L, TTC33, TNXB, CTC1, BCL7B, SLC35A5, RECK, RPS3A, GOLGA2, CLEC4M, BCL2,
TXNRD3, SLC35E3, SSTR1, OLFML1, MRGBP, PDCL, PROSER1, FIRRM, TAF4, MYF5, IFT54, KCNG1, ACBD4, TIMM44, DGCR5, PTPRS, CDKL5, WWP2, ADGRF5, ARHGAP26, CEP97, FPR1, KATNB1, CSN2, RBBP8,
KCNK1, WARS1, GHSR, UPF1, SNRPG, POLR1F, SRRM2, MTX2, TRIP13, H2AC13, ATP1B4, CABYR, SUN1, CAMKV, CRACDL, FRS2, DGCR6L, MRPL34, GTSE1, MADCAM1, RPLP0, NPFFR1, SLC16A6, SMIM7, OCRL,
TGFBRAP1, SOS2, MAML3, NPHP4, LAMTOR5, DRD1, TAS2R13, B3GALNT1, MSRA, CENPN, FARS2, GRB7, XRCC3, RET, ACKR2, ST3GAL5, CACNA1S, FH, PCGF1, NEUROD4, UTP6, CADPS, LOC100294145, CLPP, ID2B,
RPL23A, TAS2R14, MRPL2, DYRK3, CDH18, H2BC15, DBP, PTGIR, ZNF764, INPP4B, MYBL2, ZIC4, LINC00597, CTDSPL, APOOL, SPC25, CWF19L1, DTNB, UCHL3, MT4, TCF20, CAPN3, DTWD1, BRCA2, PNLIPRP1,
STXBP2, POM121L9P, SMG5, PARD6A, FMR1, MYO1F, THBS3, EIF3F, TTC9, KLRC4, NCF1C, ASNS, ZNF227, ELK4, SCTR, STAG3, ALLC, GPS2, MAPKAPK5, ONECUT2, AURKC, ZNRF4, FLT4, ODAD2, AHCTF1,
ALDH3B2, CACYBP, AKT3, ASCL3, POLG, ACSL3, RAPSN, SLC6A1, PLPBP, RASSF1, RAD52, AHI1, CDH22, SMCHD1, PSMG2, NQO1, ARNT, FGL1, CHRNA10, MCM2, LCE2B, AMZ2, MRPL39, YJU2B, OGFRL1,
NUP50, CCN5, SH3BP5, BRD1, XRCC4, PPFIA3, GUCA1B, IL12RB2, RORC, CIRSR, LINC00472, SLC16A8, KCNA10, MYL12A, MTHFD2L, XAB2, MED27, KIF5C, RIT1, MYCBP, LCMT1, CBLL1, METAP2, ZNF236, RPS6KB2,
FUT6, PLA2G12A, DUS2, KLHL12, TSEN34, TAF5, HDAC11, APCS, CCNB1, ZNF84, S1PR4, RNASEH2B, HOXA2, GRIA1, CCDC85B, SELENOF, TTTY14, ZNF268, MRPL23, ISG20L2, IL2RB, GNL3LP1, ESPL1, ECM2, DR1,
MIF, CYLC1, LPL, NFYB, NOL3, GUSBP11, AGPAT2, TOB2, MRPL22, QTGAL, ATG2A, IP6K2, GABRG2, DUSP22, RPS18, COQ6, CPA4, CDKN2D, MPPE1, PRKRIP1, OR7C1, FABP2, ACSBG1, GEMIN2, PROZ,
MYH14, NCAPH2, CPLX2, RFXAP, SERHL2, GIMAP6, TOMM40, FGF22, RPL7, FAM50B, KRT35, PSMB10, HRH2, CELA2A, NGFR, SIAH1, ZNF787, PARP12, SHBG, CHMP3, LOC100288594, ZC3H7B, F10, DYSF, HLA-F

Down-regulated or lower (300):
ABCA1, ABCB8, ABCD2, ACAP1, ADAM18, ADAMTS7, ADAMTS8, ADGB, ADPGK, ADRB3, ADTRP, AGFG2, AGL, AGO2, AGPS, AKAP5, ALX4, ANGPTL3, ANKFY1, APPBP2, ARHGAP17, ARMH3, ART1, ATF7, ATG9A,
ATP2C1, ATP5PB, AVPR1B, AZGP1P1, BBS4, BCL2L11, BCL2L13, BLTP1, BTBD2, CABP1, CACFD1, CACTIN, CALU, CAPRIN2, CCDC87, CCNJL, CCNT2, CCT8, CD6, CDH8, CDK13, CEND1, CHD8, CHRD, CHRNA6,
CHRNE, CIITA, CLDN9, CLIP2, CLSTN2, COPB2, CRYGA, CSK, CSNK1A1, CSRP1, CTDSP2, CTF1, CYP2F1, CYP2W1, CYRIB, DBH, DCAF8, DDR1, DISC1, DKFZP434A062, DNAJC10, DOC2A, EBI3, EDA2R, EEF1E1,
EEF2, EFHD2, EFL1, EIF4A1, EIF4EBP2, EPO, EVX1, EXOC7, EXT2, FAM120C, FAM182A, FAM186A, FBXO22, FKRP, FNBP4, FNDC8, FOXA1, FOXN1, FTH1P5, GAPVD1, GBP2, GCLC, GDF11, GOLGA6A, GPR39,
GPR68, GRAMD1B, GRK3, GRM7, GUSB, H2BC11, H3C11, HDAC3, HLA-A, HLA-DOA, HOXB1, HOXB3, HTR3B, INPP4A, IRS4, ITGA10, ITGAE, JUN, KCNJ9, KCNV1, KIAA0319L, KIFBP, KLK2, KRT84, KSR1,
LCOR, LGALS8, LGI2, LIMK1, LINC00474, LOC100131532, LOC100287483, LOC730227, LOC79999, LRCH1, LRRC23, LYPLA2P1, LYVE1, MAB21L2, MADD, MAGEA10, MAGEH1, MAP3K13, MAP3K5, MAP3K9, MAPK8IP3, MARK3, MCCC2, MCPH1, MEAF6,
MEN1, MFNG, MGAT5, MGST2, MIA2, MINAR1, MIR622, MLEC, MON1B, MPZ, MTHFR, MTNR1B, MTUS1, MYEF2, MYL7, MYOF, N4BP2L1, N4BP2L2-IT2, NCKAP1, NCOR2, NDST3, NRDE2, NRG2, NTSR1, OR3A1,
OR5I1, ORC5, OSTM1, OTUD7B, P2RX2, P2RX4, P2RY2, PADI4, PCDHA2, PDC, PGK2, PI4K2A, PIGN, PIGR, PIK3R4, PIP5K1C, PIWIL2, PLA2G3, PLOD3, POFUT2, POLR2J2, POM121L2, POU5F1B, POU6F1, PPP2R2D,
PPP2R5B, PPP4R3A, PPP6R1, PRODH2, PRORP, PSD4, PSMD1, PTDSS2, RAB40A, RAP2B, RBM10, RBM19, RBMXL2, RECQL5, RFPL2, RFX2, RHD, RIT2, RNF121, RNF40, ROS1, RPS23, RPS5, RXRB, SCAND2P,
SEC24A, SERPINB8, SFRP5, SFT2D2, SH3TC2, SIPA1L3, SLC30A5, SLC35C1, SLC7A6, SLCO1A2, SLCO1B1, SMAD9, SNHG14, SNRPN, SNX27, SOX30, SPATS2L, SRC, SSX3, SSX5, ST13, ST14, ST8SIA2, SUOX, SUPT3H,
SUPT6H, SYTL2, TACR2, TCN2, TCTA, TDP2, TEX28, TFCP2, TFEB, TGM4, THOP1, TIMM22, TM9SF1, TNNI3K, TOMM70, TONSL, TRAF4, TRAPPC14, TRAPPC3, TRIM15, TRPC4AP, TSPY1, TTC3, TTLL5, TUBD1,
TUBG2, TUBGCP2, TXNL4A, UBE2L3, UBE2O, UCP1, ULBP1, UNC5C, UQCRB, USP49, VCAN, VPS13C, VPS26C, VPS45, VPS8, WBP11, WDTC1, WNT1, XCR1, XPO1, ZNF248, ZNF442, ZNF652, ZNF813, ZZEF1

Gene set: GPR142 knockdown 96h HCC515
